Organism: Homo sapiens
Source: Enrichr library LINCS L1000 Chem Pert
Set type: genes differentially expressed after treatment with a drug or compound
Resource: https://clue.io/

Up-regulated or higher (41):
- ACKR3 (atypical chemokine receptor 3)
- ALDH3A1 (aldehyde dehydrogenase 3 family member A1)
- CADM1 (cell adhesion molecule 1)
- CAMK2N1 (calcium/calmodulin dependent protein kinase II inhibitor 1)
- CCDC86 (coiled-coil domain containing 86)
- CDS1 (CDP-diacylglycerol synthase 1)
- CEACAM1 (CEA cell adhesion molecule 1)
- CORO1A (coronin 1A)
- CXCL9 (C-X-C motif chemokine ligand 9)
- DUSP5 (dual specificity phosphatase 5)
- ELL2 (elongation factor for RNA polymerase II 2)
- ETS1 (ETS proto-oncogene 1, transcription factor)
- FABP4 (fatty acid binding protein 4)
- FN1 (fibronectin 1)
- G0S2 (G0/G1 switch 2)
- GPX3 (glutathione peroxidase 3)
- GRAMD2B (GRAM domain containing 2B)
- GSTM3 (glutathione S-transferase mu 3)
- HLA-DQB1 (major histocompatibility complex, class II, DQ beta 1)
- ICAM1 (intercellular adhesion molecule 1)
- IFITM1 (interferon induced transmembrane protein 1)
- IFRD2 (interferon related developmental regulator 2)
- INHBB (inhibin subunit beta B)
- KRT17 (keratin 17)
- LMO3 (LIM domain only 3)
- MPZL2 (myelin protein zero like 2)
- NT5C2 (5'-nucleotidase, cytosolic II)
- PEG10 (paternally expressed 10)
- PEG3 (paternally expressed 3)
- PLA2G2A (phospholipase A2 group IIA)
- PPARD (peroxisome proliferator activated receptor delta)
- PPP1R13B (protein phosphatase 1 regulatory subunit 13B)
- PRKACB (protein kinase cAMP-activated catalytic subunit beta)
- PRKAG2 (protein kinase AMP-activated non-catalytic subunit gamma 2)
- RBP1 (retinol binding protein 1)
- SCUBE2 (signal peptide, CUB domain and EGF like domain containing 2)
- STAP2 (signal transducing adaptor family member 2)
- STAT1 (signal transducer and activator of transcription 1)
- STC1 (stanniocalcin 1)
- TF (transferrin)
- VLDLR (very low density lipoprotein receptor)

Down-regulated or lower (38):
PELI2, SPINK1, COPS7A, CTSK, FBP1, SLC3A1, CLDN18, KLF4, TMEM255A, MMP7, ITGBL1, SNRPB, C2CD5, PKM, PRR7, PLAGL1, SLIRP, VCAN, MAPKAPK3, ANPEP, MAGED1, SERPINA1, FXYD2, RETREG1, ADORA2B,
ANXA4, PDGFRA, FAR2, RPL39L, TIMP1, PLSCR4, TLN1, CDC25B, COL21A1, ALDH1A2, IGFBP2, PMP22, YWHAE

Gene set: LJP009 MCF7 24H-CC-401-0.37
